# DAPK3 knockdown 96h HCC515

Organism: Homo sapiens
Source: Enrichr library L1000 Kinase and GPCR Perturbations
Set type: genes differentially expressed after knockdown, knockout, mutation or overexpression of the named gene
Resource: https://clue.io/

Up-regulated or higher (300):
EVPL, UBTF, FKBP3, RAC1, PARP2, BRD8, SRD5A3, DNAJC28, RBFA, EMP2, GNAI3, WARS2, LILRB2, CHRNB1, ATG10, ECSIT, APOL2, IQCC, SLC25A28, NAT9, SYNJ1, BTN3A1, SLC16A2, MEGF9, CCNI,
CDK5RAP3, APEX1, TMCO6, PAM16, FDPS, USP11, QPCTL, TRIP4, ZNF197, ABCA6, EBLN2, TUBGCP4, ASPM, SNX3, SPATA31C2, PRKCG, MAD1L1, DOK1, NBEAL2, ZNF143, TAS2R9, MRPL22, TAFAZZIN, NR2C2, AP1G2,
ZNF140, FOXN2, MZF1, HOXA4, ATXN3, OXCT2, DNAH17, SLC19A1, MAN2A2, PRSS23, RIGI, CENPQ, PHF14, GDI2, KLK2, TGIF2, SP2, IL1A, RASSF8, MOGS, TMA7, CPLX2, RPLP0, CINP, QTMAN,
SIGLEC5, ZCCHC4, MUC7, BTBD7, AASS, CDK5R1, NMT1, NFU1, HNRNPD, MLLT10, RELB, CCNT2, RAB3GAP1, VPS39, RPL4, G6PC2, BBS9, POLI, RBMS1, RPL29, SOCS7, HAB1, PCDHB3, MAP1S, RRM1,
RPS10, FAM182A, LY6G6D, DNAJB12, TSC1, SEPTIN11, ATXN7L3B, CUX1, TGM4, PCDHB13, PSMC5, ETV6, ATP11A, RPS9, KCMF1, CS, FUT6, MACIR, MAGEL2, CRIP1, SNRNP200, KLHL24, TP53I3, CLDN15, LSM14B,
CPA4, ASIC3, DAAM1, AGGF1, BIRC7, AMPH, PRX, AKAP3, OVOL2, BANF1, TIMELESS, RIPOR1, LOC100507284, ZNF493, MAFG, NLGN3, HPF1, SNRPA1, API5, PCYT2, ARID3A, KLHL12, DDN, TRPM1, SF3B2,
NAGA, DDX23, NADSYN1, POLG, DHDDS, ZNF473, H2AC17, MYH14, RLBP1, RFXAP, KIF11, CABYR, TAF4B, CRYBB1, IKZF4, DYRK1A, CLIC4, PDIA5, PRKACG, SDF2, RBCK1, PI15, ASB7, MED13L, ITGAL,
TRIP6, MYLK, CASZ1, RPL23A, CCN5, UBE2C, BEST1, NDST1, FZD7, ZNF334, FAU, HMGB1, GPC1, ARMC8, ZNF337, PPFIA1, PGAP1, MED8, ZBTB35, TTC3, RGS12, ULK4, ZBTB7A, PBRM1, USP32,
FPR1, TCF12, TLR4, WFDC8, LOC399491, H1-3, SART1, FGFBP1, ABCD4, PEF1, PNPLA3, SETD3, RPGRIP1, ATP10A, LTB4R, INTS7, UBE3A, MX1, WDR41, PDX1, INSL6, RPA4, PRKN, RRBP1, CENPI,
PML, HLX, C14ORF56, CFLAR, MYOD1, KLHL7, SPON1, VPS35, DCLRE1B, YIPF1, SEC63, AOC2, SUPT5H, GIT1, RNASEH1, RGS14, CDHR5, TMEM39A, ZNF227, HMGCS1, MINDY2, RPS18, SLC12A4, B4GALT7, MARCHF5,
DGKE, RPL19, ALPP, SCAPER, MAP2K5, OR2H2, CEBPG, DUX1, POLR2I, EVI5, CDC40, OMD, HNRNPM, ABCB8, TMED9, TROAP, USP14, SPATA6, NPFF, ZBED4, SPCS3, OLA1, CLEC3B, SLC25A14, SREK1IP1,
ERG28, LILRB3, CARD8, DTNA, TRAIP, GRK1, POLR2G, GMEB2, GJC2, GNAS, USP4, FCF1, IFT20, PPP2R3C, RBMS2, CORO7, CLOCK, RPL37, CPSF1, SIVA1, TNNT3, CEP152, CTCF, FCN1, LSS

Down-regulated or lower (300):
ABCF2 ABHD10 ABHD6 ACAD10 ADAMTSL4 ADCY10 ADGRV1 ALK ANKRD26 ANKRD34C ANKRD53 ANO1 APC2 ARL3 ARSD ASB4 ATAD3A ATP6V0A2 ATP6V1D ATP9A B4GALNT1 BAIAP2L2 BAZ2A BTBD18 BTF3P11
BTN2A3P C11orf24 C5AR2 C6orf47 CACNB4 CACNG2 CAMTA1 CARS2 CASK CAV2 CCDC106 CD22 CD28 CD320 CD44 CDH6 CDH9 CDK17 CFAP68 CFAP70 CGRRF1 CHPF2 CIDEC CLEC10A CLNS1A
CLSTN3 CLUHP3 CMKLR2 CNKSR2 CNOT8 CRACDL CREM CRYGA CSF2 CT62 CXCR6 CYP2F1 CYP4F12 DCAF1 DELEC1 DHRS7 DKFZP434C153 DLGAP1 DLGAP4 DLX4 DMRT1 DNMT3B DOCK5 DRD3 DTX3
DYNC2LI1 ELP4 ELSPBP1 EMX1 ENOX2 ENTPD7 EPB41L4B EPOR ETV4 F2RL3 FAM186A FBXO21 FGF8 FKRP FLJ13224 FNBP4 FOXB1 FOXE3 FSTL4 GDF11 GEMIN7 GGA3 GIPR GJB5 GLRA2
GLUD2 GP1BA GPR50 GPR75 GRB14 GRIK3 GRM1 GRM2 GRM3 GSDME GTPBP10 H3-4 HAND2 HBEGF HIC2 HNF4G HS3ST3B1 HSD3B2 HTR7P1 ICMT IER3 IFNA6 IFNA8 IFNG IFNW1
IGH IL17A IL1RAPL1 IL2 IL21 IL4 IMPG1 IMPG2 INO80D INVS IRS1 IRX5 ITGB3 KCNA3 KCNC1 KCNJ10 KCNJ14 KCNV1 KEL KIAA1654 KLK10 KNL1 KRT6B KRT76 KRT84
KRTAP1-3 LARGE1 LINC00588 LINC01711 LOC100128640 LOC100130331 LOC100130354 LOC100131298 LOC100505960 LOC100506571 LPCAT3 LSM12 LSM14A MAGEA8 MAGEB3 MAGEF1 MAGEH1 MDN1 MEP1B MIR622 MOGAT2 MRPL24 MRPL35 MRPS22 MSR1
MUSK NCKAP1 NDEL1 NDST3 NIN NLRP2 NOX3 NPY2R NPY4R NRF1 NRG2 NYX ONECUT1 OPRM1 OR12D2 OR2H1 OR2J3 OR7A10 OR7E24 OR7E87P OSBPL10 OSTF1 OTOF OTUD7B OXLD1
P2RY10 PCDHA2 PCYT1A PDE12 PEPD PF4V1 PGAP4 PIGT PIWIL1 PLEKHA5 PLSCR3 PMPCA POFUT2 PRMT8 PRO2964 PRPF38B PRPSAP2 PSD PTGES2 PYGO1 PYY QSER1 RAB6A RAD21L1 RASGRF1
RBM19 RESF1 RIMBP2 RNF32 RNLS RPL39 RXFP3 SAA4 SCN2B SCTR SDHB SH2D2A SHPK SKIC2 SLC25A30 SLC29A1 SLC35B1 SLC4A1 SLC5A12 SLC75A1 SLC9A7 SMG6 SOX12 SOX14 SPART
SPATA31F2P SSX3 STMN4 SVEP1 SYNGR4 TAF5L TAF9 TAS2R8 TBC1D22B TECPR2 TECTA TESPA1 TFDP3 TGS1 TIAM1 TIMM8A TMC7 TMEM183A TMEM248 TNFRSF13B TNFRSF9 TNNI3K TONSL TP53TG5 TRBV10-2
TRDMT1 TREH TRIM3 TRIM33 TRPC7 TSR3 TXNL4B UBE2I USP9X UTP25 VCX2 VDR VPS13D WHRN XIAP ZBTB39 ZBTB44 ZHX3 ZNF205-AS1 ZNF214 ZNF266 ZNF287 ZNF385D ZNF460 ZNF749
